Gene set: LJP008 MCF7 24H-PD-0325901-0.37
Species: Homo sapiens
Database: Enrichr library LINCS L1000 Chem Pert
Set type: genes differentially expressed after treatment with a drug or compound
Resource: https://clue.io/

Up-regulated or higher (54):
AHNAK, ALDOB, AMDHD2, ANKRD36B, AOC1, ATP2B4, BBOX1, CAPG, CDC42, CLDN10, CLDN18, CTNNA1, CYBA, CYP2E1, DDIT4, DHRS7, ECHDC2, ECI2, FBP1, GATA3, GHR, GPER1, GSTA4, H2AC6, H2BC21,
HEBP1, HLTF, HNRNPH1, HOMER1, HOXC6, IRX5, ITGBL1, KLK11, KNG1, LRRC17, MAPT, MVP, MYH10, OBSL1, PIK3R3, PLAAT4, PURA, QPRT, RAD23B, RHOBTB3, SHB, SHOC2, SIX1, SMNDC1, TACSTD2,
TXNIP, TYRP1, UQCRH, ZMYM2

Down-regulated or lower (79):
- NELL2 (neural EGFL like 2)
- CCDC86 (coiled-coil domain containing 86)
- SCGB1D2 (secretoglobin family 1D member 2)
- PIGB (phosphatidylinositol glycan anchor biosynthesis class B)
- IPO13 (importin 13)
- GPRC5A (G protein-coupled receptor class C group 5 member A)
- SPRED2 (sprouty related EVH1 domain containing 2)
- SAMD4A (sterile alpha motif domain containing 4A)
- MMD (monocyte to macrophage differentiation associated)
- GTF2A2 (general transcription factor IIA subunit 2)
- TSPAN4 (tetraspanin 4)
- HLA-DPA1 (major histocompatibility complex, class II, DP alpha 1)
- SLC16A1 (solute carrier family 16 member 1)
- TNC (tenascin C)
- ASPH (aspartate beta-hydroxylase)
- PLAU (plasminogen activator, urokinase)
- HLA-DRB1 (major histocompatibility complex, class II, DR beta 1)
- PLA2G2A (phospholipase A2 group IIA)
- FST (follistatin)
- CXCL1 (C-X-C motif chemokine ligand 1)
- GJA1 (gap junction protein alpha 1)
- FASN (fatty acid synthase)
- CXCL2 (C-X-C motif chemokine ligand 2)
- VEGFA (vascular endothelial growth factor A)
- INPP4B (inositol polyphosphate-4-phosphatase type II B)
- CNN3 (calponin 3)
- CAV1 (caveolin 1)
- GRB7 (growth factor receptor bound protein 7)
- FOSL1 (FOS like 1, AP-1 transcription factor subunit)
- MAPKAPK5 (MAPK activated protein kinase 5)
- SLCO3A1 (solute carrier organic anion transporter family member 3A1)
- TMEM158 (transmembrane protein 158)
- LPAR6 (lysophosphatidic acid receptor 6)
- COL6A3 (collagen type VI alpha 3 chain)
- EOGT (EGF domain specific O-linked N-acetylglucosamine transferase)
- PTGER4 (prostaglandin E receptor 4)
- SLC29A1 (solute carrier family 29 member 1 (Augustine blood group))
- MARCKS (myristoylated alanine rich protein kinase C substrate)
- CD200 (CD200 molecule)
- PKP2 (plakophilin 2)
- AXL (AXL receptor tyrosine kinase)
- DNAJB6 (DnaJ heat shock protein family (Hsp40) member B6)
- SNX13 (sorting nexin 13)
- ETS2 (ETS proto-oncogene 2, transcription factor)
- LAMB1 (laminin subunit beta 1)
- THBS1 (thrombospondin 1)
- DPT (dermatopontin)
- RARRES1 (retinoic acid receptor responder 1)
- LMO3 (LIM domain only 3)
- MAOA (monoamine oxidase A)
- ACOX2 (acyl-CoA oxidase 2)
- MT1M (metallothionein 1M)
- CXADR (CXADR cell adhesion molecule)
- RSRP1 (arginine and serine rich protein 1)
- DUSP4 (dual specificity phosphatase 4)
- ACTN1 (actinin alpha 1)
- CD74 (CD74 molecule)
- SHC1 (SHC adaptor protein 1)
- PRSS23 (serine protease 23)
- NIBAN1 (niban apoptosis regulator 1)
- TIMP3 (TIMP metallopeptidase inhibitor 3)
- HLA-DPB1 (major histocompatibility complex, class II, DP beta 1)
- MMP9 (matrix metallopeptidase 9)
- CD44 (CD44 molecule (IN blood group))
- CCN2 (cellular communication network factor 2)
- HLA-DRA (major histocompatibility complex, class II, DR alpha)
- EED (embryonic ectoderm development)
- CCN1 (cellular communication network factor 1)
- DIPK1A (divergent protein kinase domain 1A)
- MAFF (MAF bZIP transcription factor F)
- CPE (carboxypeptidase E)
- MCAM (melanoma cell adhesion molecule)
- TMEM45A (transmembrane protein 45A)
- LPAR1 (lysophosphatidic acid receptor 1)
- SDHD (succinate dehydrogenase complex subunit D)
- BTG3 (BTG anti-proliferation factor 3)
- MINDY1 (MINDY lysine 48 deubiquitinase 1)
- ZNF395 (zinc finger protein 395)
- CDC42EP3 (CDC42 effector protein 3)
